KRAS
Homo sapiens, Enrichr library LINCS L1000 CRISPR KO Consensus Sigs

Set type: genes differentially expressed after knockdown, knockout, mutation or overexpression of the named gene
Resource: https://maayanlab.cloud/sigcom-lincs/#/Download

Up-regulated or higher (245):
ACTG2, ADGRG2, ADIRF, ALDH8A1, AMOTL2, ANKRD11, AOC3, AP3D1, APOD, AQP3, ARHGAP29, ARHGAP45, ARNT2, ASNS, ASS1, AZGP1, BASP1, BEX1, BLNK, BRD4, CACNA1A, CARD10, CAV1, CCND2, CD79A,
CDC42EP3, CDKN1A, CFD, CHAC1, CHGB, CHST12, CHST15, CLCN4, CLCN7, CLIP2, CNTN1, COL14A1, COL9A3, CPE, CRISPLD2, CRYAB, CSRP1, CST1, CTSD, CX3CL1, CXCL14, CYB5R2, CYBA, DAB2, DCLK1,
DCX, DDX3X, DEGS1, DENND3, DHRS2, DIPK1A, DNAJB2, DNAJC6, DNM1L, DSP, ECM1, EGFL6, EHD3, EIF3A, EIF5A, ELF4, EPB41L3, EPS8L2, FABP4, FAM110B, FBLN2, FGF13, FHL1, FN1, FNDC3B,
FUT9, FXR1, FXYD2, GADD45A, GAL, GNAS, GOLGA8H, GPR17, GRK5, HIP1R, HMGA1, HMGCS2, HMOX1, HOMER3, HSPA1A, HSPA6, HSPB8, IFI27, IFI6, IFRD1, IL17RB, INA, INAVA, IRAK1, IRS2,
ISG15, ITGA6, ITIH5, ITSN2, KANK1, KCNJ16, KDM5A, KLHL21, KRT14, KRT7, L1CAM, LAMB1, LIPG, LONP1, LPIN1, LPL, MAP1B, MAP7, MAPKAPK2, MEOX2, MET, MFAP3L, MFAP5, MGLL, MICAL1,
MICAL3, MINK1, MORC2, MSN, MVP, MX1, NAV2, NEBL, NEFH, NKX2-2, NMNAT2, NOTCH1, NPIPB3, NR3C1, NRCAM, NUAK1, NVL, OSBPL10, PABPC4, PACSIN2, PARP12, PCDH9, PDZK1, PEG10, PERP,
PHLDA1, PIEZO1, PILRB, PIM1, PIP, PLAAT3, PLEKHM1, PLIN2, PLXNB2, PNMA2, PON3, POU2AF1, POU4F1, PPARG, PPFIBP2, PPP1R3C, PRUNE2, PTK2B, PTN, PXDC1, PXDN, QPCT, QPRT, RABEP2, RAP1GAP2,
RASGRP3, RBM34, RCAN2, REEP1, RET, RFTN1, RGS16, RGS5, RHOBTB3, RND3, RNF128, RRAGA, S100P, SAMD4A, SCG2, SCG3, SCGB1D2, SCGB2A2, SCRG1, SCUBE2, SEMA5A, SEMA6A, SERPINI1, SLC1A1, SLC38A1,
SLC7A5, SLCO3A1, SMAD7, SMARCA2, SMTN, SNAP25, SNX7, SORBS1, SOX10, SOX11, SPOCK1, SPP1, ST6GAL1, STAT1, STK10, STK26, STMN2, SWAP70, SYNM, TAC1, TAGLN, TAP1, TCIRG1, TES, TFPI2,
TGFB3, TIMP4, TNFRSF10B, TPP2, TRIM29, TRIP6, TTC17, TUBB2B, UGT8, UPF3A, USP47, VAT1, VPS37B, WASL, WDR45, ZBTB20, ZBTB38, ZHX2, ZNF395, ZNF91

Down-regulated or lower (248):
SET, RMI1, DCTN3, TMEM165, GNS, CTSB, ESR1, PDGFC, CGRRF1, PSMB4, NQO1, AKR1B10, PMEL, CDKN3, ITGB3BP, PIR, MRPL48, LY86, CREB3L1, GDE1, POLE2, RAD51C, BNIP3L, COL1A2, CST3,
GEMIN2, PDCD10, XRCC4, B4GAT1, BIRC5, AKR7A3, POLB, SELENOP, PEX2, NDP, ERAP2, AKR7A2, UFD1, CAPZB, LRRC17, JPT2, SNRPD2, TNFSF10, LAGE3, ZDHHC6, MUC4, DCXR, DEFB1, COMMD8, ASH2L,
EAPP, F3, WDR7, TMEM38B, BLVRB, PLA2G4A, EIF4A3, TSPAN6, SIVA1, CSTB, HERPUD1, ATP5PD, ODC1, ATG5, BNIP3, ANAPC15, PLPBP, ACP6, LIPA, GLRX5, GLRX3, SELENBP1, SLC25A37, COPS7A, TYRP1,
ALDH1A2, TSC22D1, CLDN10, DPYD, CCNA2, HNMT, CTSH, KDM5D, MXI1, PSMD4, LAPTM4B, SPRY1, NDUFAB1, ELOB, FZD6, RGS10, ARPC5, VBP1, TPGS2, RBP1, RAD23B, TTC3, SEC23A, MLPH, PPP2R3C,
POLR3K, TSNAX, ATP5F1C, SUCLA2, S100A12, SELL, ESD, SDHAF3, HIGD1A, RANBP1, PRDX6, MICU2, NME5, RSL1D1, FECH, PRKCQ, MUC5AC, GSTO1, ENO2, SERPINB3, NBL1, EIF1AY, SERPINF1, CPVL, RBM3,
SSBP2, RNASEH2A, LIPT1, UAP1, DYNLT1, PRPF4, SLC4A4, RPA3, TXNL1, HPRT1, SFRP1, ZNF516, STEAP1, TFPI, IER3IP1, POLR2G, COMMD10, GOLM1, ME2, DIRAS3, IFT52, CD302, AKAP7, PRDX2, TMEM168,
ERLIN2, PSMA6, PTX3, LRBA, TYR, PSMD10, MYH10, CD1C, MYBPC1, HSPA8, TAF12, IL7R, TBX2, TXNDC9, PRDX4, PSMB3, PPID, RPS5, CDCA4, IMPA2, BDH1, COQ2, NUDT2, PPA2, SACS,
TFF3, ASCL1, ECI2, TUBB2A, KDELR3, PFDN5, TCF21, PI3, DEFB4A, EFHC2, RAB38, PRKRA, TRIB2, GK, TMEM14A, TMX1, ADAM9, ZBTB18, TMEM14B, RHOA, IDE, LMO4, TREM1, BCL2A1, SLC25A15,
LSM1, RFK, MAD2L1, GCA, EYA2, E2F2, CRYL1, CDC20, ARL3, VAPA, TOB1, AP1S2, PLAUR, FXYD3, FMO5, S100A9, SPTSSA, PRKAR2B, SORD, TMEM126B, UBL3, DCK, COX7B, CETN2, HPGD,
CD55, CRLF1, AGR2, BCAS3, RPS4Y1, DLK1, IGFBP2, NTS, CDC42, EIF3I, PAK1, PGC, ADORA2B, RALB, ORM1, CHEK2, COPS4, STAR, PLAC8, RFC3, GALNT12, IKBKE, HAL
